Gene set: Maprotiline-380 mg/kg in CMC-Rat-Heart-3d
Species: Rattus norvegicus
Database: Enrichr library DrugMatrix
Set type: genes differentially expressed in rat or human cells and tissues after a compound
Resource: https://ntp.niehs.nih.gov/drugmatrix/

Up-regulated or higher (279):
Aadat, Abcc1, Acacb, Acadl, Acat1, Acox1, Acy1, Adamtsl4, Adprhl1, Ak3, Akap8, Akr1a1, Akr7a3, Alas1, Aldh6a1, Alpk3, Ap2m1, Apoe, Arf5, Arhgap44, Arhgef7, Atp2b1, Atp5f1a, Atp5f1d, Atp5mf,
Atp5po, Atp6v1f, Bhlhe41, Bri3, C17h6orf62-ps1, C19h1orf198, Casq2, Ccng1, Cd36, Cd63, Cdk19, Cdv3l1, Chd4, Chpt1, Clic2, Cltrn, Clu, Col6a3, Copa, Copb2, Cox5a, Cox6a2, Cpd, Cpt2, Crat,
Cryab, Csnk1d, Ctsd, Cxxc5, Cyp4b1, Dcn, Dcxr, Ddc, Decr1, Defb1, Depp1, Dlc1, Dpp7, Dram2, Dsp, Dusp11, Efnb3, Eif5, Eif5b-ps1, Emc3, Ephx1, Etfb, Fam111a, Fam162a, Fgf9,
Fitm2, Fmc1, Furin, Fxr2, Fxyd2, Gbe1, Gclc, Gclm, Git1, Gja1, Glul, Gnao1, Golga4, Got2, Gpc1, Gpcpd1, Gpihbp1, Gpnmb, Gpx3, Gstp1, Gstt3, Gypc, Hadhb, Hand1, Hao2,
Hddc3, Herpud1, Hipk2, Hmgn1, Hnrnpm, Hprt1, Hrc, Hspa5, Hspb7, Hspb8, Idh3g, Ifngr1, Irf2bpl, Itga7, Ivns1abp, Jade1, Klc1, Klf15, Klf9, Lamb2, Lamp1, Lamp2, Lamtor2, Ldhb, Lmod2,
LOC100125365, LOC690109, Lrp2, Lrpap1, Man1c1, Marchf6, Mavs, Mdh2, Med1, Mfge8, Mfn2, Mgp, Mif, Mllt6, Mmrn2, Mybpc3, Myh9, Myl3, Mylk3, Ndufa5, Ndufs2, Nedd4, Nek7, Nexn, Nfe2l1,
Nfe2l2, Nfib, Nisch, Nme2, Npm1, Nr1d2, Nr1h2, Nrbp2, Numa1, Obscn, P4hb, Pabir1, Pah, Parm1, Pbld1, Pcca, Pde4b, Pde4dip, Pdia3, Pdk1, Pdk2, Pdp1, Pecr, Penk, Per1,
Pfkm, Pik3ip1, Plcg1, Plec, Pln, Plpp7, Plxnb1, Pmpca, Pnpla2, Poglut3, Pola2, Popdc2, Ppfibp1, Ppm1a, Ppp1r18, Prdx1, Prdx2, Prkar1a, Prodh1, Psmc5, Psmd2, Ptpn3, Pts, Pyroxd2, Qki,
Rab11b, Rab29, Rack1, Rere, Retsat, RGD1561181, RGD1564906, Rnasek, Rpl10, Rpl29, Rpl32, Rpl6, Rps10, Rps11, Rps15, Rps17, Rps3a, RT1-Da, S100a4, Scn1b, Scn7a, Sdcbp, Sec31a, Selenop, Serping1,
Sesn1, Shank3, Slc25a4, Slc29a1, Slc3a1, Slc4a1ap, Slc6a8, Snw1, Snx33, Sod1, Son, Sorbs1, Sparcl1, Sptbn1, Srrm2, Srsf11, Srsf5, Stat3, Stmp1, Stx4, Swi5, Tacr1, Tarbp2, Tcea3, Tceal9,
Tcf4, Tff3, Tgoln2, Thbs4, Timp2, Tmed2, Tnf, Tnni3, Tnnt2, Tns1, Tob2, Tpm1, Tpt1, Trak2, Trim63, Trim72, Ube2b, Ugp2, Umod, Use1, Usp2, Uty, Vegfa, Vegfb, Vezf1,
Vps25, Wbp2, Zfp36, Zfp36l2

Down-regulated or lower (320):
Abhd18, Abra, Acadm, Acadvl, Acta1, Actn2, Actr10, Adam15, Adora3, Afg3l2, Alas2, Alkbh3, Amfr, Amhr2, Anapc11, Anapc2, Anp32e, Ap1s2, Apln, Apoo, Araf, Arid2, Arl2bp, Arl6ip5, Arpin,
Atf3, Atp1b1, Atp5mc1, Atp5mc3, Azi2, Banf1, Bckdhb, Bltp1, Bmal1, Bola3, Bpgm, Bsg, Btbd1, Bzw2, Ca14, Cavin1, Cavin2, Cavin3, Ccnd2, Cd1d1, Cd74, Cdc5l, Cdkn1a, Chchd4, Chst10,
Ciao2b, Ciapin1, Cidea, Cisd1, Cisd2, Cited4, Ckm, Clpx, Coa5, Col4a1, Col4a5, Col5a1, Col5a3, Cops4, Cox10, Cox14, Cox19, Cox7a2l, Cox8b, Creld1, Csde1, Ctbp1, Cycs, Ddit4l, Degs1,
Dennd5a, Dhrs11, Dhrs7c, Dnpep, Doc2g, Dot1l, Dynll1, Eef1b2, Egln3, Ehd1, Ehd2, Eif4e, Eln, Emc10, Emc6, Esd, Fabp4, Fads3, Fam76a, Fam98a, Fbxw5, Fermt2, Fez2, Fhl2, Fkbp1a,
Fth1, G0s2, G3bp2, Gars1, Glod5, Hacd1, Hadh, Hbs1l, Hcfc1r1, Hhatl, Hikeshi, Hip1r, Hk1, Hmga2, Hmgn3, Hnrnpk, Hopx, Hrg, Hspa8, Hspe1, Htra1, Il2rg, Immt, Ing4, Inhbe,
Irf7, Isca1, Itgb1bp2, Kansl2, Kcna2, Kcnt1, Kgd4, Pnp, Lage3, Laptm4b, Larp7, Ldha, Ldhal1, Lgals1, Lgals3bp, Lmcd1, LOC685548, Ltbp4, Lum, Lynx1, Maf1, Mcee, Mcrip2, Mdh1, Memo1,
Mgat3, Micos10, Mlip, Mrfap1, Mrpl11, Mrpl15, Mrpl16, Mrpl28, Mrpl41, Mrpl43, Mrpl45, Mrpl9, Mrps14, Mrps16, Mrps30, Mrps33, Mrps35, Mrps5, Mrps7, Mrps9, Mtch2, Mtx2, Napa, Ncoa1, Ndufa10l1,
Ndufa3, Ndufaf8, Ndufb10, Ndufb11, Ndufb5, Ndufb7, Ndufb8, Ndufv2, Nid2, Nipsnap1, Nrep, Nsun2, Ntmt1, Nudt7, Ostf1, Pacc1, Pacsin2, Palm2akap2, Pcbp1, Pcsk6, Pdk4, Pdlim3, Perp, Pfdn1, Pgam1,
Pgap6, Pgk1, Pgm2, Phb2, Pklr, Pkp2, Plat, Plpp3, Pmvk, Pofut2, Popdc1, Ppa1, Ppargc1a, Ppif, Ppp1r3c, Ppp2ca, Prc1, Prph, Psmb2, Psmb3, Psmb7, Psmd12, Psmd9, Ptgr2, Ptp4a3,
Pxmp4, Rab11a, Rab11fip5, Rab5if, Ran, Rbm18, Rgs5, Rhoa, Rhoc, Rhot1, Rmnd5a, Rnf114, Rnps1, Rock2, Rpl23, Rpl39, Rps19, Rps6, Rrad, Rraga, Rsad2, Rtl8a, Rxrg, S100a16, Samm50,
Scn4a, Sdhb, Sec11a, Sec61a2, Selenbp1, Selenof, Sert1, Sf3b2, Sh3bgr, Slc2a4, Slc35f5, Slc38a2, Sln, Smad5, Smap2, Smyd2, Snapin, Snrnp27, Snx3, Sox18, Sparc, St3gal5, St3gal6, Stip1, Stmn1,
Strip1, Sub1, Sugp2, Sulf2, Tagln2, Tcp11l2, Tfrc, Tgm2, Tigar, Timm10, Timm17a, Timm21, Tle5, Tmcc2, Tmem134, Tmem147, Tmem14c, Tmem38a, Tmem41a, Tnfrsf12a, Tomm22, Tpm2, Tppp3, Tsen34, Tspan3,
Tubb4b, Txn1, Txnip, Ube2f, Ube2j2, Ube2z, Ubl3, Unc50, Uqcrc2, Uqcrh, Vdac2, Vdac3, Wars1, Wdr13, Wdr83os, Xirp1, Ybx3, Ywhah, Zbtb7a, Zfp330
